NVP-BHG712_BT-474
Homo sapiens, Harmonizome dataset Tahoe Therapeutics Tahoe 100M Perturbation Atlas

NVP-BHG712 perturbation in BT-474 cell line (Tahoe Therapeutics)

Set type: drug perturbation
Association: gene-drug perturbation associations by differential expression of gene following drug perturbation
Measurement: gene expression by RNA-seq

Increased expression (100):
RPL19, CEP250, RPL23, RPS3, HSP90AA1, IFI6, LUC7L3, RPL35A, DTNA, INTS6, RPL37A, HNRNPA2B1, STAT1, SP100, ARIH1, CDK12, HNRNPH1, SHANK2, PTK2, GRB10, SYNE2, PRRC2B, LPP, AGAP1, UNC13B,
DENND1A, ACTG1, PRRC2C, LARGE1, NDRG1, PSMD3, EFNA5, RAD51B, STXBP4, GMDS, SRRM2, PNN, PLSCR2, RPS17, RPS12, SET, EIF2AK2, PITPNC1, PARP14, B2M, NCOA3, UQCC1, PTPRK, ANKRD17, PLEKHG4B,
ENAH, EIF4H, NACA, EEF1D, DDX60, RCOR1, AEBP2, GNPDA1, ANKHD1, HSPD1, CATSPERB, RTN3, RPL35, PRLR, TBL1X, LARP4B, VAPB, PLSCR1, HNRNPC, RNF213, TRPS1, LMNA, ANKRD11, STIP1, HLA-B,
LOC112694756, RPL36, PRRC2A, CREB5, SMCHD1, SLFN5, GBE1, HNRNPU, ZSWIM6, RPS19, RBM47, MCL1, RPL37, EXOC4, RPL30, KRT86, PBX1, RPL12, ADAR, GDF5, ZHX2, UBE2E2, PPP6R3, ZNF148, POLD3

Decreased expression (100):
GAPDH, VMP1, HMGCS1, FTH1, UBC, SCD, S100A8, HSPA5, AHNAK, NAMPT, ASPH, ITGA2, S100A9, PHLDB2, GPRC5A, ABCC3, RPS6KA3, RNF19A, HSP90B1, ATP1B1, CCNI, P4HB, PABPC1, ACSS2, NTN4,
ITGA3, SERPINB3, TXNRD1, SDC4, OSMR, SERPINB4, LMAN1, SLC38A1, SERPINA3, IGFBP5, ELL2, CTNND1, TAX1BP1, PIK3R3, CD55, ZNF217, NIBAN2, ZMYND8, TOM1L1, HIF1A, TSC22D2, NUCKS1, GSK3B, TMEM45B, UGCG,
NFKBIZ, CEMIP2, RAB22A, ARHGAP29, TMEM123, CALM2, ARID5B, TMEM165, SMIM14, PTMA, S100A6, SEMA3C, ANKRD36C, ERO1A, AREG, PDIA3, MT2A, CALR, SETX, S100A14, YPEL2, APLP2, NT5C2, MSMO1, ITGB1,
ACACA, SOD2, LDLR, FADS2, NCOA7, IFNGR1, CDH15, FUS, TC2N, MDM2, EIF4A1, MAP1B, UBE2H, YWHAZ, ELOVL5, ADAM9, CFB, USP53, KRT8, ELF3, DUSP6, RAB27B, APP, SQLE, GDPD1
